Organism: Homo sapiens
Source: Harmonizome dataset Tahoe Therapeutics Tahoe 100M Perturbation Atlas
Set type: drug perturbation
Association: gene-drug perturbation associations by differential expression of gene following drug perturbation
Measurement: gene expression by RNA-seq

Increased expression (100):
DCBLD2, PODXL, CDH13, HDAC9, PALM2AKAP2, CACNA2D3, CD44, RHOBTB3, SLC39A11, AHNAK2, FLNA, ITGA3, NFE2L1, ANKRD11, STAT1, RNF213, ASPH, SMYD3, EFNA5, SPTBN1, NIBAN1, SP100, HS3ST3A1, CSTB, SLC7A11,
SQSTM1, BMPR2, PARP14, ABL2, HNRNPA2B1, EEF2, IMMP2L, ANK2, LAMC1, EIF2AK2, RPS2, RIGI, YWHAZ, MPRIP, THBS2, RPS6KA2, PRKAG2, PTPN14, LDLRAD4, PRKCE, SLFN5, FSTL1, AGAP1, IGFN1, ANKRD1,
RND3, DDX60L, TUSC3, DOCK9, PRELID2, ITPR3, CCND1, EGFR, NALF1, NPC1, E2F7, HSP90AA1, RPS12, TRABD2B, PMP22, BAZ1B, TXNRD1, SET, ITGA6, APP, KIAA1549L, MCTP1, XKR6, ZSWIM6, OR51B5,
NAV3, IFI6, IGFBP7, YWHAG, OSBPL3, VCL, TBC1D5, KLF12, FBXL7, EXT1, PCDH7, RACK1, NCKAP1, YWHAB, CRYM, BCL2L1, FAT1, ERBIN, LMO7, LPP, RPL37A, RPLP1, MYOF, PEA15, ZMIZ1

Decreased expression (100):
- IGFBP3 (insulin like growth factor binding protein 3)
- AKAP12 (A-kinase anchoring protein 12)
- SERPINE1 (serpin family E member 1)
- VIM (vimentin)
- COL8A1 (collagen type VIII alpha 1 chain)
- DLG1 (discs large MAGUK scaffold protein 1)
- TMSB10 (thymosin beta 10)
- ADAMTS6 (ADAM metallopeptidase with thrombospondin type 1 motif 6)
- LOX (lysyl oxidase)
- ABCA1 (ATP binding cassette subfamily A member 1)
- FBN1 (fibrillin 1)
- COL1A2 (collagen type I alpha 2 chain)
- ZFP36L1 (ZFP36 like 1 zinc finger CCCH-type)
- GAPDH (glyceraldehyde-3-phosphate dehydrogenase)
- MYADM (myeloid associated differentiation marker)
- SOD2 (superoxide dismutase 2)
- UBC (ubiquitin C)
- PLAT (plasminogen activator, tissue type)
- ZC3HAV1 (zinc finger CCCH-type containing, antiviral 1)
- P4HA1 (prolyl 4-hydroxylase subunit alpha 1)
- ZBTB20 (zinc finger and BTB domain containing 20)
- HSPA5 (heat shock protein family A (Hsp70) member 5)
- COL5A2 (collagen type V alpha 2 chain)
- MARCKS (myristoylated alanine rich protein kinase C substrate)
- NDRG1 (N-myc downstream regulated 1)
- MRPS6 (mitochondrial ribosomal protein S6)
- ELL2 (elongation factor for RNA polymerase II 2)
- LOXL2 (lysyl oxidase like 2)
- SLC5A3 (solute carrier family 5 member 3)
- ARL15 (ARF like GTPase 15)
- P4HA2 (prolyl 4-hydroxylase subunit alpha 2)
- TAGLN2 (transgelin 2)
- SEMA5A (semaphorin 5A)
- STC1 (stanniocalcin 1)
- MEIS2 (Meis homeobox 2)
- INSIG1 (insulin induced gene 1)
- TNIP1 (TNFAIP3 interacting protein 1)
- SERPINE2 (serpin family E member 2)
- CD99 (CD99 molecule (Xg blood group))
- COPA (coat protein complex I subunit alpha)
- ACBD3 (acyl-CoA binding domain containing 3)
- GOLGA4 (golgin A4)
- PTMA (prothymosin alpha)
- IFIT2 (interferon induced protein with tetratricopeptide repeats 2)
- PSD3 (pleckstrin and Sec7 domain containing 3)
- RABGEF1 (RAB guanine nucleotide exchange factor 1)
- DIRAS3 (DIRAS family GTPase 3)
- SBF2 (SET binding factor 2)
- TTC3 (tetratricopeptide repeat domain 3)
- HSP90B1 (heat shock protein 90 beta family member 1)
- JAZF1 (JAZF zinc finger 1)
- MMP12 (matrix metallopeptidase 12)
- KMT2E (lysine methyltransferase 2E (inactive))
- TFPI (tissue factor pathway inhibitor)
- S100A6 (S100 calcium binding protein A6)
- LMAN1 (lectin, mannose binding 1)
- SETD5 (SET domain containing 5)
- FN1 (fibronectin 1)
- AKT3 (AKT serine/threonine kinase 3)
- ERRFI1 (ERBB receptor feedback inhibitor 1)
- ZEB1 (zinc finger E-box binding homeobox 1)
- GOLGA2 (golgin A2)
- SPAG9 (sperm associated antigen 9)
- GULP1 (GULP PTB domain containing engulfment adaptor 1)
- BIRC6 (baculoviral IAP repeat containing 6)
- TM4SF1 (transmembrane 4 L six family member 1)
- KDM5B (lysine demethylase 5B)
- FNDC3A (fibronectin type III domain containing 3A)
- MT2A (metallothionein 2A)
- KCTD9 (potassium channel tetramerization domain containing 9)
- OGA (O-GlcNAcase)
- B2M (beta-2-microglobulin)
- LMNA (lamin A/C)
- CLU (clusterin)
- TRIO (trio Rho guanine nucleotide exchange factor)
- ESYT2 (extended synaptotagmin 2)
- NBEAL1 (neurobeachin like 1)
- HILPDA (hypoxia inducible lipid droplet associated)
- TANC2 (tetratricopeptide repeat, ankyrin repeat and coiled-coil containing 2)
- DPYSL3 (dihydropyrimidinase like 3)
- FRMD4A (FERM domain containing 4A)
- INSIG2 (insulin induced gene 2)
- HDLBP (high density lipoprotein binding protein)
- ITGA5 (integrin subunit alpha 5)
- SEC31A (SEC31 homolog A, COPII component)
- FRMD5 (FERM domain containing 5)
- CYLD (CYLD lysine 63 deubiquitinase)
- SOX9 (SRY-box transcription factor 9)
- NR3C1 (nuclear receptor subfamily 3 group C member 1)
- ARL4C (ARF like GTPase 4C)
- ADM (adrenomedullin)
- HLA-E (major histocompatibility complex, class I, E)
- COL6A1 (collagen type VI alpha 1 chain)
- NKTR (natural killer cell triggering receptor)
- MSI2 (musashi RNA binding protein 2)
- WTAP (WT1 associated protein)
- IQGAP1 (IQ motif containing GTPase activating protein 1)
- ZCCHC7 (zinc finger CCHC-type containing 7)
- TMOD1 (tropomodulin 1)
- FNBP1 (formin binding protein 1)

Gene set: Encorafenib_A-172
Encorafenib perturbation in A-172 cell line (Tahoe Therapeutics)
